Organism: Homo sapiens
Source: Enrichr library LINCS L1000 Chem Pert Consensus Sigs
Set type: genes differentially expressed after treatment with a drug or compound
Resource: https://maayanlab.cloud/sigcom-lincs/#/Download

Up-regulated or higher (246):
ABAT, ABCE1, ACBD3, ACSM3, ACTR3, ADORA2B, AK4, AKAP8, ALB, ANKRD10, ANKRD28, APOH, ARF4, ARFGEF1, ARHGDIB, ARID5B, ARMCX2, ASCC3, ATF1, ATP10D, ATP7A, ATP8B1, AURKA, BAG5, BCLAF1,
BPGM, BUB1, CCL2, CCL20, CCNB2, CD52, CDC20, CDC25A, CDC7, CDK1, CDR2, CFI, CHCHD7, CHIC2, CHL1, CLEC11A, CLINT1, CNR1, COPS3, COQ10B, COX16, CP, CPM, CTSC, DCK,
DDX18, DDX21, DDX39A, DDX47, DHRS2, DHX15, DLC1, DLGAP5, DLK1, DPH2, DPYD, DUSP6, EGR1, EGR3, EIF4E2, ELOC, ENC1, EREG, ERGIC2, EXT1, F2RL1, FAM114A1, FAM216A, FAM3C, FGL1,
FILIP1L, FST, GATM, GBP1, GINS2, GLIPR1, GLS, GOLGA8A, GOLT1B, GRAMD1C, GSPT1, GUCY1A1, HAL, HIF1A, HMGA2, HMGCS2, HMMR, HNRNPA3, HNRNPD, HOPX, HP, ICAM3, IFI16, IFI44, IFI44L,
IGF2BP3, IL1RAP, IL6ST, ISG15, ITGA4, ITGAV, JMJD6, KCTD5, KDELR3, KDM3A, KHDC4, KPNA2, KRAS, KRT10, KRT23, LAMC1, LANCL2, LAP3, LAPTM4B, LDHB, LIMA1, LIMS1, LRRC17, LRRC59, LSM6,
LTN1, MAD2L1, MBNL1, MCM4, MGLL, MICAL2, MMD, MRPL15, MRPL3, MRPS28, MRTFB, MSH6, MUC16, MX2, MYBL1, NAA15, NARF, NDN, NEK7, NMT2, NOC3L, NOL11, NOL6, NOP16, NUP107,
NUP153, NUP85, NXT1, OXTR, PAEP, PDGFRA, PEG3, PGM3, PIK3C3, PLK1, PLOD2, PMM2, POLE2, POLE3, PPIH, PPP1R12A, PPP2R3C, PPP4R1, PPRC1, PTGS2, PTRH2, PTTG1, PUDP, RASA1, RB1,
RBM3, RESF1, RHOBTB3, RNF138, RRM2, RRP12, RRP15, RRS1, SCGB2A1, SDC2, SEC23A, SEC23IP, SEC24A, SEC24D, SEC61G, SFPQ, SHROOM2, SINHCAF, SIRT3, SLBP, SLC26A2, SLC35A2, SMC5, SMCHD1, SMNDC1,
SMURF2, SNRPA1, SNRPG, SON, SORL1, SPINK1, SRP54, SRP72, SRSF11, SRSF6, SRSF7, SYNE1, TCEAL9, TCERG1, TFB2M, THBS1, TIA1, TIMM17A, TIPARP, TLE4, TMED5, TMEM165, TPM4, TRA2B, TRMT13,
TSLIG3A, TSNAX, TSPAN12, TSPAN5, UAP1, UBE2C, UFM1, USO1, UTP3, VRK1, WDR3, WDR45B, WT1, YKT6, YRDC, ZBTB16, ZNF143, ZNF160, ZNF432, ZNF586, ZNF83

Down-regulated or lower (241):
ABCA3, ABHD4, ACKR3, ACOT7, ACTB, ADGRE5, ADIRF, AHNAK2, AKR1B10, AKR1C1, AKR1C2, AKR1C3, ALDH1A3, ALDH2, ALDH3A1, ALDH3A2, ALDH3B1, AMDHD2, AQP3, ARHGEF2, ASNS, ATF4, ATP13A2, ATP2A3, ATP6V0E2,
AVPI1, BAG1, BAMBI, BLVRB, BTG1, C1QA, C1QB, CAPG, CAPN6, CBS, CCDC92, CCL18, CDK18, CDKN1A, CEBPB, CEBPG, CES2, CFD, CHAC1, CHST15, CLIC3, CLU, COCH, COLGALT2, COX7A1,
COXFA4L2, CREG1, CRISPLD2, CRYAB, CSTA, CSTB, CTH, CTSH, CXCL5, CYP1B1, CYP51A1, DAAM2, DCLK1, DDIT3, DDIT4, DES, DHCR24, DHCR7, DNAJB1, DSG3, DUSP5, ECI1, EEIG1, EIF4EBP1, ENO2,
EPB41L3, EPHX1, ERP29, ETHE1, ETS2, FADS1, FADS2, FBXO2, FDXR, FLNA, FOXC1, FTH1, FTL, G6PD, GGT1, GJA1, GPD1L, GPER1, GPI, GRAMD4, GRB10, HBB, HERPUD1, HLX, HMGCR,
HMGCS1, HMOX1, HS3ST2, HSPA1A, HSPA4L, HSPA6, HSPA8, HSPB8, HTATIP2, IDH1, IDI1, IER5, IFI30, IL18, IL1RN, INSIG1, KCNAB2, KLHL21, KRT16, KRT19, KRT5, KRT6A, KRT6B, KRT8, KRT81,
LAMP3, LARP6, LGALS3BP, LGALS4, MAFB, MALL, MAN2B1, ME1, ME2, MGP, MISP, MKNK2, MLLT11, MOCOS, MS4A6A, MSMB, MSMO1, MSRB2, MTHFD2, MYH11, MYO1B, NCF2, NEBL, NEFH, NFE2L1,
NFIL3, NHERF1, NINJ1, NOP53, NPC1, NQO2, NSDHL, NSMF, NUPR1, OLFML2A, OXA1L, PCK2, PGD, PHGDH, PIEZO1, PIR, PITX1, PLD3, PLK2, PLPP3, PLXND1, PMAIP1, PMP22, POPDC3, PPL,
PPP1R3C, PRNP, PSAP, PSAT1, PSIP1, PTGDS, PYCARD, QDPR, RBCK1, RET, RGS2, RHOF, RIMS3, RNH1, S100A14, S100A8, S100P, SCD, SCPEP1, SEL1L3, SERPINB3, SERPINB4, SERPINB5, SERPINF1, SESN1,
SHMT2, SLC1A5, SLC25A1, SLC39A6, SLC3A2, SLC47A1, SLC7A1, SLC7A11, SLC7A5, SLC7A8, SOX4, SOX9, SPINT2, SREBF2, STC2, STMN2, SV2B, TBC1D16, TCN2, TECR, TFF1, THBD, TKT, TM7SF2, TNFRSF1B,
TOB1, TPD52L1, TPP1, TPSAB1, TPSB2, TRIB3, TRIM16, TSC22D3, TTC39A, TUBB2B, VAT1, VLDLR, XBP1, XPOT, ZFP36, ZNF185

Gene list: NSC-23766
